CPC006 U937 6H-chr 2797-80.0
Homo sapiens, Enrichr library LINCS L1000 Chem Pert

Set type: genes differentially expressed after treatment with a drug or compound
Resource: https://clue.io/

Up-regulated or higher (109):
- AASS (aminoadipate-semialdehyde synthase)
- ABR (ABR activator of RhoGEF and GTPase)
- ACAA2 (acetyl-CoA acyltransferase 2)
- ADH5 (alcohol dehydrogenase 5 (class III), chi polypeptide)
- ADSL (adenylosuccinate lyase)
- AKR1A1 (aldo-keto reductase family 1 member A1)
- AKTIP (AKT interacting protein)
- ANKRD12 (ankyrin repeat domain 12)
- APMAP (adipocyte plasma membrane associated protein)
- AQP1 (aquaporin 1 (Colton blood group))
- ASRGL1 (asparaginase and isoaspartyl peptidase 1)
- BAG3 (BAG cochaperone 3)
- BTD (biotinidase)
- C2CD5 (C2 calcium dependent domain containing 5)
- CAPG (capping actin protein, gelsolin like)
- CAPN10 (calpain 10)
- CAPRIN1 (cell cycle associated protein 1)
- CCKAR (cholecystokinin A receptor)
- CCL25 (C-C motif chemokine ligand 25)
- CCNC (cyclin C)
- CD163 (CD163 molecule)
- CDC14B (cell division cycle 14B)
- CDH3 (cadherin 3)
- CEMIP2 (cell migration inducing hyaluronidase 2)
- CEP76 (centrosomal protein 76)
- CH25H (cholesterol 25-hydroxylase)
- COPS7B (COP9 signalosome subunit 7B)
- COPS8 (COP9 signalosome subunit 8)
- CPD (carboxypeptidase D)
- CRBN (cereblon)
- CREB1 (cAMP responsive element binding protein 1)
- CSF3R (colony stimulating factor 3 receptor)
- CTSE (cathepsin E)
- CUL9 (cullin 9)
- CXCR5 (C-X-C motif chemokine receptor 5)
- CYLD (CYLD lysine 63 deubiquitinase)
- CYP2W1 (cytochrome P450 family 2 subfamily W member 1)
- DAPK1 (death associated protein kinase 1)
- DIPK1A (divergent protein kinase domain 1A)
- EDEM1 (ER degradation enhancing alpha-mannosidase like protein 1)
- EIF1AX (eukaryotic translation initiation factor 1A X-linked)
- ENDOU (endonuclease, poly(U) specific)
- ENPP1 (ectonucleotide pyrophosphatase/phosphodiesterase 1)
- ETS1 (ETS proto-oncogene 1, transcription factor)
- EXOSC4 (exosome component 4)
- FAM149B1 (family with sequence similarity 149 member B1)
- FBXL12 (F-box and leucine rich repeat protein 12)
- FBXO21 (F-box protein 21)
- FGF14 (fibroblast growth factor 14)
- FRMPD4 (FERM and PDZ domain containing 4)
- FSD1 (fibronectin type III and SPRY domain containing 1)
- FUT1 (fucosyltransferase 1 (H blood group))
- FZD9 (frizzled class receptor 9)
- GABRG2 (gamma-aminobutyric acid type A receptor subunit gamma2)
- GAPDH (glyceraldehyde-3-phosphate dehydrogenase)
- GCLC (glutamate-cysteine ligase catalytic subunit)
- GINS2 (GINS complex subunit 2)
- HLA-DRA (major histocompatibility complex, class II, DR alpha)
- HUNK (hormonally up-regulated Neu-associated kinase)
- HUS1 (HUS1 checkpoint clamp component)
- IFNGR1 (interferon gamma receptor 1)
- IFT122 (intraflagellar transport 122)
- IGHM (immunoglobulin heavy constant mu)
- INPP4A (inositol polyphosphate-4-phosphatase type I A)
- ITPR1 (inositol 1,4,5-trisphosphate receptor type 1)
- JAG2 (jagged canonical Notch ligand 2)
- JUN (Jun proto-oncogene, AP-1 transcription factor subunit)
- KCNK5 (potassium two pore domain channel subfamily K member 5)
- KCNMA1 (potassium calcium-activated channel subfamily M alpha 1)
- KHK (ketohexokinase)
- KLHDC8A (kelch domain containing 8A)
- LILRB3 (leukocyte immunoglobulin like receptor B3)
- LRP3 (LDL receptor related protein 3)
- MAP7 (microtubule associated protein 7)
- MPP3 (MAGUK p55 scaffold protein 3)
- MPZL1 (myelin protein zero like 1)
- MSX1 (msh homeobox 1)
- MVB12B (multivesicular body subunit 12B)
- MYCBP2 (MYC binding protein 2)
- NALF1 (NALCN channel auxiliary factor 1)
- NPAT (nuclear protein, coactivator of histone transcription)
- NPHP4 (nephrocystin 4)
- NR4A3 (nuclear receptor subfamily 4 group A member 3)
- PGM5 (phosphoglucomutase 5)
- PHKA1 (phosphorylase kinase regulatory subunit alpha 1)
- PKP3 (plakophilin 3)
- PLCE1 (phospholipase C epsilon 1)
- PPM1H (protein phosphatase, Mg2+/Mn2+ dependent 1H)
- PPP2R5D (protein phosphatase 2 regulatory subunit B'delta)
- PRKAA2 (protein kinase AMP-activated catalytic subunit alpha 2)
- QKI (QKI, KH domain containing RNA binding)
- REEP5 (receptor accessory protein 5)
- RELB (RELB proto-oncogene, NF-kB subunit)
- RGS9 (regulator of G protein signaling 9)
- RPA2 (replication protein A2)
- SLC25A13 (solute carrier family 25 member 13)
- SNCA (synuclein alpha)
- TAF4 (TATA-box binding protein associated factor 4)
- TAOK2 (TAO kinase 2)
- TBC1D1 (TBC1 domain family member 1)
- TMEM230 (transmembrane protein 230)
- TRIM13 (tripartite motif containing 13)
- TRPM3 (transient receptor potential cation channel subfamily M member 3)
- TXNRD1 (thioredoxin reductase 1)
- USP15 (ubiquitin specific peptidase 15)
- USP6NL (USP6 N-terminal like)
- USP7 (ubiquitin specific peptidase 7)
- VAPB (VAMP associated protein B and C)
- ZNF768 (zinc finger protein 768)

Down-regulated or lower (115):
ACADL, ACAT1, AIMP2, AKR1C1, ALDH9A1, AMBN, AMBP, ARHGAP35, ASAP3, ASMT, ATF7IP, ATP5PO, ATXN7L1, BBX, BCAN, BCL7A, BCLAF1, BHLHE40, C9, CACNB1, CAMK2A, CCNF, CD68, CDK1, CDK6,
CEACAM1, CEBPE, CENPC, CHMP6, CHTOP, CIB2, CLDN7, CLEC2B, CLTB, CNOT8, CNPY2, COBLL1, COL18A1, COL6A1, COL8A1, CORO1A, COX5A, CSNK1A1, CYFIP1, CYP1A1, CYP2C9, CYP3A43, DAO, DBR1, DCTN5,
DEPDC5, DHDDS, DHRS2, EDA2R, EEF1G, EMC8, EML3, ERN1, ETV5, ETV6, GATA3, GOLGB1, GPD2, GPR135, H2BC11, HADHB, HCG4, HDLBP, HELZ, HFE, HLA-B, HMG20B, HSD17B12, ICAM3, IQCH,
KPLCE, LILRB3, LINC00588, LPGAT1, MBNL1, MELK, NQO2, NREP, PCM1, PLXNA1, PPIB, PRR34, PTK2, RAI14, RNMT, RPL18, RSRP1, SGCB, SIKE1, SLC35F6, SOX11, SPINK2, SSTR3, TJP1, TNFRSF4,
TSR3, UBE2J1, XBP1, YWHAH-AS1, ZNF451, ZNF821, ZNF839, ZNF862, ZNF93, ZNHIT1, ZPBP, ZSCAN12, ZSCAN16, ZYX, ZZEF1
